Gene set: BA-77-IP18_0.01uM
Species: Homo sapiens
Database: Harmonizome dataset NIBR DRUG-seq U2OS MoA Box Gene Expression Profiles
Description: Dose=0.01uM, (r)-n-((5-(3-Chloro-4-cyanophenyl)pyridin-3-yl)(cyclopropyl)methyl)ethanesulfonamide, CYP11B2 gene inhibitor targeting CYP11B2 (Novartis, 66788819)
Link: https://pubchem.ncbi.nlm.nih.gov/compound/66788819
Set type: drug perturbation
Association: gene-drug perturbation associations by differential expression of gene following drug perturbation
Measurement: gene expression by RNA-seq

Increased expression (10):
- RPL32 (ribosomal protein L32)
- MYL6 (myosin light chain 6)
- UBE2C (ubiquitin conjugating enzyme E2 C)
- RPS10-NUDT3 (RPS10-NUDT3 readthrough)
- SERP1 (stress associated endoplasmic reticulum protein 1)
- TGFB1I1 (transforming growth factor beta 1 induced transcript 1)
- KRT18 (keratin 18)
- RPL11 (ribosomal protein L11)
- NME1 (NME/NM23 nucleoside diphosphate kinase 1)
- RPLP2 (ribosomal protein lateral stalk subunit P2)
